Malotilate_SW 900
Homo sapiens, Harmonizome dataset Tahoe Therapeutics Tahoe 100M Perturbation Atlas

Malotilate perturbation in SW 900 cell line (Tahoe Therapeutics)

Set type: drug perturbation
Association: gene-drug perturbation associations by differential expression of gene following drug perturbation
Measurement: gene expression by RNA-seq

Increased expression (100):
ITGA2, GBE1, MYH9, DCBLD2, OSMR, VCL, HMGA2, ABCA1, FNDC3B, PTGS2, MKI67, CENPF, PLOD2, HSP90AB1, NRP1, HUWE1, TMEM156, NPAS2, PRELID2, SMOX, NRIP1, ERRFI1, NPC1, FLNA, NTN4,
TOP1, EEF2, ITGA1, ACTR3, SEPTIN9, SPTBN1, CD44, HS2ST1, SMAD3, ARRDC3, RPL3, NAV2, MARCHF7, TOP2A, HNRNPA2B1, GLIS3, FBXL5, TFPI, EFNA5, ETV6, HIVEP2, EXT1, SMYD3, ACTN1, PNN,
PRPF8, SHB, PCM1, TSC22D1, VMP1, SP3, LOXL2, UBR4, AGAP1, SSH1, VEGFC, FNBP1, CDCP1, DOCK5, ITGB5, PTPN12, PHC2, IGFBP3, ZC3H11A, MSN, MEF2D, TBC1D8, SUPT5H, EGFR, ITGB1,
ITPR2, FAM219A, MAML2, NRG1, CDH11, CAB39, UBAP2L, ITPRID2, PELO, CAPN2, B4GALT5, WWTR1, RRBP1, ETV1, ATXN1, CTNND1, FHL2, VEGFA, USP34, HMGB3, TPM3, SOS1, PLEC, FLNB, RAD51B

Decreased expression (100):
- GAPDH (glyceraldehyde-3-phosphate dehydrogenase)
- HSPA5 (heat shock protein family A (Hsp70) member 5)
- FTH1 (ferritin heavy chain 1)
- FTL (ferritin light chain)
- CYP1B1 (cytochrome P450 family 1 subfamily B member 1)
- TMSB10 (thymosin beta 10)
- PTMA (prothymosin alpha)
- CXCL8 (C-X-C motif chemokine ligand 8)
- HSP90B1 (heat shock protein 90 beta family member 1)
- ZSWIM6 (zinc finger SWIM-type containing 6)
- TPT1 (tumor protein, translationally-controlled 1)
- MT2A (metallothionein 2A)
- RPL35A (ribosomal protein L35a)
- RICTOR (RPTOR independent companion of MTOR complex 2)
- S100A6 (S100 calcium binding protein A6)
- RBPJ (recombination signal binding protein for immunoglobulin kappa J region)
- HLA-B (major histocompatibility complex, class I, B)
- NAP1L1 (nucleosome assembly protein 1 like 1)
- RPLP1 (ribosomal protein lateral stalk subunit P1)
- LMNA (lamin A/C)
- TRIO (trio Rho guanine nucleotide exchange factor)
- ABL2 (ABL proto-oncogene 2, non-receptor tyrosine kinase)
- ASH1L (ASH1 like histone lysine methyltransferase)
- ERO1A (endoplasmic reticulum oxidoreductase 1 alpha)
- MARCHF6 (membrane associated ring-CH-type finger 6)
- GNAS (GNAS complex locus)
- RPS20 (ribosomal protein S20)
- RLF (RLF zinc finger)
- LCORL (ligand dependent nuclear receptor corepressor like)
- CANX (calnexin)
- CD55 (CD55 molecule (Cromer blood group))
- RAB1A (RAB1A, member RAS oncogene family)
- RPS19 (ribosomal protein S19)
- EPS8 (EGFR pathway substrate 8, signaling adaptor)
- RPS24 (ribosomal protein S24)
- H1-0 (H1.0 linker histone)
- NAMPT (nicotinamide phosphoribosyltransferase)
- RAD21 (RAD21 cohesin complex component)
- QKI (QKI, KH domain containing RNA binding)
- RPL26 (ribosomal protein L26)
- RPL34 (ribosomal protein L34)
- ARID4B (AT-rich interaction domain 4B)
- VIM (vimentin)
- IER3 (immediate early response 3)
- SLC5A3 (solute carrier family 5 member 3)
- MAP4K5 (mitogen-activated protein kinase kinase kinase kinase 5)
- RPS21 (ribosomal protein S21)
- UGDH (UDP-glucose 6-dehydrogenase)
- WAC (WW domain containing adaptor with coiled-coil)
- ARIH1 (ariadne RBR E3 ubiquitin protein ligase 1)
- S100A10 (S100 calcium binding protein A10)
- RPS6 (ribosomal protein S6)
- HBP1 (HMG-box transcription factor 1)
- SOD2 (superoxide dismutase 2)
- RNF145 (ring finger protein 145)
- CAPZA2 (capping actin protein of muscle Z-line subunit alpha 2)
- HILPDA (hypoxia inducible lipid droplet associated)
- KDM5B (lysine demethylase 5B)
- PELI1 (pellino E3 ubiquitin protein ligase 1)
- SQSTM1 (sequestosome 1)
- PLEKHA5 (pleckstrin homology domain containing A5)
- NPEPPS (aminopeptidase puromycin sensitive)
- DENND5B (DENN domain containing 5B)
- CRIM1 (cysteine rich transmembrane BMP regulator 1)
- HMGA1 (high mobility group AT-hook 1)
- ZFAND3 (zinc finger AN1-type containing 3)
- TMEM263 (transmembrane protein 263)
- USP3 (ubiquitin specific peptidase 3)
- SLC38A1 (solute carrier family 38 member 1)
- MAP3K2 (mitogen-activated protein kinase kinase kinase 2)
- HELZ (helicase with zinc finger)
- SEPTIN7 (septin 7)
- RHEB (Ras homolog, mTORC1 binding)
- RPS25 (ribosomal protein S25)
- RPS8 (ribosomal protein S8)
- OSBPL8 (oxysterol binding protein like 8)
- KDM3A (lysine demethylase 3A)
- GOLT1B (golgi transport 1B)
- CNOT2 (CCR4-NOT transcription complex subunit 2)
- TMSB4X (thymosin beta 4 X-linked)
- FBXW11 (F-box and WD repeat domain containing 11)
- RPL37 (ribosomal protein L37)
- TFPI2 (tissue factor pathway inhibitor 2)
- DSTN (destrin, actin depolymerizing factor)
- KMT2E (lysine methyltransferase 2E (inactive))
- BHLHE40 (basic helix-loop-helix family member e40)
- RPLP0 (ribosomal protein lateral stalk subunit P0)
- PPP2R2A (protein phosphatase 2 regulatory subunit Balpha)
- EIF1 (eukaryotic translation initiation factor 1)
- RPL12 (ribosomal protein L12)
- YBX3 (Y-box binding protein 3)
- EMP1 (epithelial membrane protein 1)
- PARD3 (par-3 family cell polarity regulator)
- PSMD14 (proteasome 26S subunit, non-ATPase 14)
- RPS27 (ribosomal protein S27)
- MKLN1 (muskelin 1)
- RPL32 (ribosomal protein L32)
- DNAJC1 (DnaJ heat shock protein family (Hsp40) member C1)
- ARF1 (ARF GTPase 1)
- MTDH (metadherin)
